Organism: Mus musculus (genes given as human orthologs)
Source: Harmonizome dataset RummaGEO Gene Perturbation Signatures
Set type: gene perturbation
Association: gene-gene perturbation associations by differential expression of genes across RNA-seq samples from NCBI GEO
Measurement: gene expression by RNA-seq

Increased expression (647):
UPRT TTC9 AKR1A1 DYRK2 PXDN NADSYN1 SLITRK6 ANO1 CLEC4E RNF125 NPRL3 DAG1 TTPA TOGARAM2 PTPRJ BMI1 POGLUT2 DUOX2 AIF1L MFGE8 PRRG4 ANXA1 LRRN1 OAF IFT70B
FGGY TRIM15 BSG NIN CTF1 CAPRIN1 WFDC2 OSGIN2 BTBD8 PALMD PAQR4 VCAM1 PLD4 RCAN3 EYA2 DUOXA2 RANBP17 CNKSR3 EEIG2 COL8A1 ELK1 CXCL9 PPP1R18 TSPAN8 PADI2
MS4A7 MYB MEIS3 ZNF518B CD14 NOXO1 CD276 RRAS SLC1A4 ARL14 EEF2 DAPK2 KLHL28 ZDHHC17 RTEL1 UROS ADGRF4 CFH CSNK1G3 GPX5 ST6GALNAC2 INHBB NECAB1 TRIP13 ARL6IP5
ANKRD52 HBP1 HPSE2 TUBD1 CDHR1 CHST9 ANGEL1 LRRFIP1 ITGA2 GFRA1 SYNPO TMEM119 PADI4 ACOT11 LY75 S100A14 ADAMTS6 CHD7 RAC1 RABEP1 CCNB1 RALGPS1 TRIT1 RIPK2 ZC3H12D
PAMR1 RARB SULF1 FAM25A COL25A1 ZNF618 SLC16A12 MMP11 EPHX2 CDKN2B ABRAXAS1 SBSN TPD52 USP35 CMPK1 PCYT1B TMEM123 NCAPG CEP55 RASL10A SERINC3 TLK1 MUC13 ARPC1B GALNT3
CPA3 PPARG ASCC3 ARHGAP11A ADGRA1 CD1D PDIA3 C5orf63 RMC1 MVD INTS2 IL1A SRGAP1 PLEKHB2 RGS5 C1QTNF1 ICE2 VILL RHBG ALDH5A1 MAN2B1 TMEM184C DAPL1 SERTAD4 EPHX4
MLLT1 ZFAT LHFPL1 TXNDC5 ZNF358 PKMYT1 CAPN8 IL1RN INPP5J COPA TRIM13 CD44 LTC4S S100A8 FAM185A CDK18 CLEC7A PLK2 KIF3B WDR47 PIGA LPAR3 CLEC5A IFT88 TTC39C
PSTPIP1 GPD2 INSIG2 NDC1 CHSY3 ARSA SCARA3 MSH6 TINAGL1 STOM ZNF597 C9orf40 GPR87 LDLRAD4 EDA2R METRNL MOCOS GALNT14 HDC PLCD1 FBXL15 DMKN ATP10A AQP4 ABCG2
DSC3 MKRN2OS ARF4 TMEM18 EPHA4 UCP2 CC2D2A SLC35F5 SLC46A2 FZR1 CCDC80 DENND1B KCTD9 ITIH2 CXCL13 LAMP2 SNAPC1 SLC13A3 TAF5L PRR16 PLXNB2 CCDC88C CA9 ATP4A LAD1
FXYD6 GALNS PLB1 SLC39A11 ALDH1A3 SLC5A5 CYTH4 EHBP1L1 SDCBP NEK2 CTR9 CLTC FANCG C1QTNF6 TREM1 STEAP1 DZIP1L CAPN2 KIAA0586 CTXN1 CPAP AHNAK2 SLX4IP RAB44 KRT8
TCF19 LGR4 CFI HLA-DMA APOBR VAV1 HSD11B2 SERPINB11 FEZ2 MTIF2 IFNGR1 TNFRSF9 ZBTB40 PGD PLET1 NPNT TMPRSS6 RAD51B ITGAX TRMT2B FGL2 ZBTB7C RHBDL2 PDP1 PAQR8
EXO5 SLC25A45 ST3GAL3 CTTN TMPRSS4 GRAMD1B PGLYRP4 CLIP4 RGS1 NFXL1 CLIC1 SPP1 PEDS1 AGPS ABCA2 GPNMB TFF3 TNIP3 TRIM40 EPHB3 ZDHHC13 BRD7 GCK MBNL3 SLC9A7
GDA ADNP2 RNF135 VCP VWA8 ATP10B CA12 KCTD14 CCDC34 PRDX5 ZNF280B MMP23B C15orf62 CLU FANCB STK35 SLC46A3 ACSM1 SFTPD POU2F3 FUT4 CHL1 CFP MOSPD1 CHD9
BCS1L PPP1R3B LTBP3 BMAL2 RNF141 ZNF251 PGCKA1 KCTD21 CCDC122 SYT16 THSD4 CIP2A GPR35 SERINC2 SLAMF9 ATG9B CDA IFFO2 TNFSF10 SETD2 AGFG1 XDH MELK ANKRD9 ACOD1
ATAD5 MED13 CHMP2B CKAP2L SCEL MMP15 SPECC1 PAK1IP1 DCDC2 LCOR LIF TSLIG2 AURKA PDIK1L MID2 SLC38A7 PANK2 PLA2G4F B3GLCT WDR44 LGALS12 TMCC3 RNF183 TM9SF2 TMED2
MYOF ENGASE P4HB RNH1 BRAT1 NFKBIE RGS10 EOGT TAC1 DCLK1 HP ARPC5 PSAP APH1B EPM2AIP1 TLR1 SLC25A40 CA13 RAB8B TRPS1 MMS22L PROB1 IGF2BP2 C1QA DESI2
TRPM6 ARHGEF10 CDC6 DYRK1B SULF2 KIF5B LSR HS6ST1 RSAD1 GHITM HMGCR IDE CSF3R CRAMP1 SQOR UBD PMAIP1 LMCD1 RSAD2 SDC1 GOLPH3L ZSCAN22 PXDC1 CLEC4D NCKAP1L
SNIP1 VAV3 DHRS3 S100A11 GPAT3 CFTR MEX3C DEPDC1 SLC4A7 CNTNAP4 BZW2 HAS3 TNFRSF11B CLDN12 FAM43A CTNNA2 TLR3 DUSP5 DUSP1 MSANTD3 INHBA SLCO5A1 EPGN PHACTR1 CTNNA1
SH3KBP1 S1PR2 UBE3C GGT6 ITPRID1 KIAA0825 CTNNB1 TUBA8 XRCC2 EHF GDI2 WDR4 ADGRG7 FBXO16 LIN54 CARD10 CCDC93 FFAR4 BNIPL DCP1A FGFR1 TRIM32 ADAM9 ANKRD1 RNF128
OAS3 GINS4 FYCO1 ITGA7 CERK MAPK11 ANLN PDZD8 MLKL P2RX5 OTULINL SLPI PLEKHA8 TST CACNA2D4 CCNG1 SCAMP5 GPX2 NUSAP1 CFB GNPDA1 UXS1 SLC39A6 PRICKLE1 RNASEH2B
MAPKAPK5 STX19 ACER3 ADAM10 ATP1B1 NET1 TNF ANXA3 PDLIM7 PAFAH2 CARD14 ASAH2 NLRP10 DYNC2H1 CHTF18 NLRC5 TTC6 WRN SCAPER GSR S100A9 INPP5D TTC21B TNC DSG3
TRAF3 TSPAN2 LRP12 FMO3 ADAM8 IGSF6 FBXO34 FMNL3 ST3GAL2 RNF24 RBL1 SLC5A8 MYL12B TMEM101 SLC43A2 RRP12 PLEKHG1 NUP133 GPR15LG AGR2 ZNF768 TRIM21 MRM2 AHR GNAI1
RGS4 ASB3 PGAM1 TOP2A AREL1 ADGRE1 ZNF606 ARMC5 IDO1 ZCCHC2 SYK PLA2G7 TGM5 NUP107 ARF1 MTF1 CCR1 TCF12 PTGES2 PHKA2 NINL DPH6 RBP4 PMEPA1 CHAC2
PARP8 SLC45A3 STIMATE CANT1 CCL20 PRSS22 SLC27A3 DSEL MFSD2A RPTOR ACACB TGFBI SLC36A4 SLC33A2 SERPINB2 PSMD2 DDB1 DBN1 ABCD3 ERCC6L2 STK38L NCKIPSD SELENON BASP1 PTPN4
TALDO1 MTMR7 ST3GAL4 GPA33 ACOX2 PRAG1 ATP1A3 PTK2 SLA RAB11A ACTN4 SLC26A4 ANXA5 BAK1 IFIT2 LASP1 DNPEP HOMEZ WNT7B LARGE1 RAB15 CDH17 PRMT6 TAX1BP1 CYP4F22
ODAPH ELK3 ORC3 SCCPDH FCGR1A FGD3 DTX4 SOX9 CAPZA1 NUP210 KIF21B NRIP3 CRELD1 CAPZA2 METAP2 CCDC9B MRPS22 NCSTN MST1R TIFA PPP1R1B CP

Decreased expression (155):
A4GALT, ABHD12, ABHD2, ABO, ACKR3, ADGRF5, ADRA2B, AGAP2, ALDH2, ALDH6A1, APP, ARL4D, AZIN1, BEX4, BMPR1B, C21orf58, CAV1, CCBE1, CDH6, CEP97, CHKA, CHP1, CIMIP2B, CNRIP1, COX4I1,
CSMD2, CTSD, CWH43, CXCL12, DDX5, DEPTOR, DGKG, DKKL1, DPPA2, DPYSL2, EEF1A1, EGR1, EIF4B, EMX2, FMOD, FTH1, FTL, GAD2, GAS6, GATA2, GLB1L3, GPX3, GRP, HEXB, HNRNPA2B1,
HPGD, HSP90AA1, HSPA1A, ID2, ID3, INMT, ITM2B, IVNS1ABP, JUNB, KANK4, KLKB1, LAMC3, LARS2, LDHB, MN1, MRPS6, MSMB, MTNR1B, MYH6, MYL6, NCOA4, NDFIP1, NKD1, NKX3-1, NR4A1,
NRN1, OAT, PATE2, PAX8, PDE6A, PDLIM3, PECAM1, PGRMC1, PHYH, PMP22, POU3F3, PRELP, PRTG, PWWP3B, RAPGEF3, RASGRF2, RCN1, RNASE4, RPL10, RPL10L, RPL13, RPL13A, RPL14, RPL18A, RPL23,
RPL3, RPL32, RPL34, RPL35, RPL37A, RPL4, RPL5, RPL6, RPL7, RPL9, RPLP0, RPS14, RPS16, RPS18, RPS19, RPS23, RPS24, RPS25, RPS27A, RPS3, RPS5, RPS6, RPS7, RPS9, RSRP1,
RXFP1, SCPEP1, SCUBE2, SGMS2, SLC30A2, SLC38A6, SLC3A2, SLC5A3, SLCO4A1, SOD1, SORCS3, SPINK8, SRSF2, SRSF3, SRSF5, TGFBR3, TKTL1, TMEM176A, TMEM176B, TRA2B, TRARG1, TRIM71, TRPT1, TSC22D3, TUBA1B,
TUG1, TXNIP, UROC1, WSB1, ZNF483

Gene set: GSE174383_2_v_5_ly6d_mouse
k8y cr ly6d+ cells age 4 months post tamoxifen condition castrated pten wt subpopulation p7 yfp+ luminal prostate yfp+ly6d+ population vs k8py cr ly6d+ cells age 4 months post tamoxifen condition castrated pten ko subpopulation p5 yfp+ luminal prostate yfp+ly6d+ population (RummaGEO, )
Study: GSE174383
Link: https://rummageo.com/term-search?q=GSE174383
